Epirubicin (hydrochloride)_SNU-423
Homo sapiens, Harmonizome dataset Tahoe Therapeutics Tahoe 100M Perturbation Atlas

Epirubicin (hydrochloride) perturbation in SNU-423 cell line (Tahoe Therapeutics)

Set type: drug perturbation
Association: gene-drug perturbation associations by differential expression of gene following drug perturbation
Measurement: gene expression by RNA-seq

Increased expression (100):
- RPS6 (ribosomal protein S6)
- EFNA5 (ephrin A5)
- RPS2 (ribosomal protein S2)
- FLNA (filamin A)
- RPS12 (ribosomal protein S12)
- MYH9 (myosin heavy chain 9)
- EEF1A1 (eukaryotic translation elongation factor 1 alpha 1)
- POLR2A (RNA polymerase II subunit A)
- HSP90AB1 (heat shock protein 90 alpha family class B member 1)
- FTH1 (ferritin heavy chain 1)
- EEF2 (eukaryotic translation elongation factor 2)
- KCNMA1 (potassium calcium-activated channel subfamily M alpha 1)
- NPM1 (nucleophosmin 1)
- NAP1L1 (nucleosome assembly protein 1 like 1)
- AKAP12 (A-kinase anchoring protein 12)
- ERRFI1 (ERBB receptor feedback inhibitor 1)
- SFTPA2 (surfactant protein A2)
- RPS8 (ribosomal protein S8)
- EPB41L2 (erythrocyte membrane protein band 4.1 like 2)
- ICAM1 (intercellular adhesion molecule 1)
- CADM1 (cell adhesion molecule 1)
- RPS3 (ribosomal protein S3)
- RPL4 (ribosomal protein L4)
- LAMP2 (lysosome associated membrane protein 2)
- TNIP1 (TNFAIP3 interacting protein 1)
- HSPA8 (heat shock protein family A (Hsp70) member 8)
- RPL37A (ribosomal protein L37a)
- HSP90AA1 (heat shock protein 90 alpha family class A member 1)
- ABTB2 (ankyrin repeat and BTB domain containing 2)
- HLA-A (major histocompatibility complex, class I, A)
- DIAPH3 (diaphanous related formin 3)
- EIF1 (eukaryotic translation initiation factor 1)
- EEF1G (eukaryotic translation elongation factor 1 gamma)
- PPP4R4 (protein phosphatase 4 regulatory subunit 4)
- SMAD3 (SMAD family member 3)
- RPL11 (ribosomal protein L11)
- CDH13 (cadherin 13)
- RACK1 (receptor for activated C kinase 1)
- BNIP3 (BCL2 interacting protein 3)
- TGFBI (transforming growth factor beta induced)
- INHBA (inhibin subunit beta A)
- PTPRK (protein tyrosine phosphatase receptor type K)
- SRGN (serglycin)
- TPM3 (tropomyosin 3)
- NFE2L1 (NFE2 like bZIP transcription factor 1)
- RPS17 (ribosomal protein S17)
- CALR (calreticulin)
- PRRC2C (proline rich coiled-coil 2C)
- TUBA1B (tubulin alpha 1b)
- PEA15 (proliferation and apoptosis adaptor protein 15)
- EIF4H (eukaryotic translation initiation factor 4H)
- RPS4X (ribosomal protein S4 X-linked)
- RPL26 (ribosomal protein L26)
- RPL12 (ribosomal protein L12)
- PPP1R15A (protein phosphatase 1 regulatory subunit 15A)
- NUCKS1 (nuclear casein kinase and cyclin dependent kinase substrate 1)
- EGFR (epidermal growth factor receptor)
- ANLN (anillin, actin binding protein)
- STC2 (stanniocalcin 2)
- YWHAG (tyrosine 3-monooxygenase/tryptophan 5-monooxygenase activation protein gamma)
- TNFAIP3 (TNF alpha induced protein 3)
- ALCAM (activated leukocyte cell adhesion molecule)
- PCBP2 (poly(rC) binding protein 2)
- ASCC3 (activating signal cointegrator 1 complex subunit 3)
- CENPP (centromere protein P)
- TPI1 (triosephosphate isomerase 1)
- HERC4 (HECT and RLD domain containing E3 ubiquitin protein ligase 4)
- SDC4 (syndecan 4)
- CALM2 (calmodulin 2)
- RPL10A (ribosomal protein L10a)
- HELLS (helicase, lymphoid specific)
- DTNA (dystrobrevin alpha)
- BAZ2A (bromodomain adjacent to zinc finger domain 2A)
- HMGN2 (high mobility group nucleosomal binding domain 2)
- XPO1 (exportin 1)
- HLA-B (major histocompatibility complex, class I, B)
- MACF1 (microtubule actin crosslinking factor 1)
- YBX1 (Y-box binding protein 1)
- MYLK (myosin light chain kinase)
- STC1 (stanniocalcin 1)
- PRKCA (protein kinase C alpha)
- AXL (AXL receptor tyrosine kinase)
- GREM1 (gremlin 1, DAN family BMP antagonist)
- NONO (non-POU domain containing octamer binding)
- ARL6IP1 (ARL6 interacting reticulophagy regulator 1)
- ROBO1 (roundabout guidance receptor 1)
- BTAF1 (B-TFIID TATA-box binding protein associated factor 1)
- IMMP2L (inner mitochondrial membrane peptidase subunit 2)
- NEDD4L (NEDD4 like E3 ubiquitin protein ligase)
- SLC5A3 (solute carrier family 5 member 3)
- ARL15 (ARF like GTPase 15)
- MXI1 (MAX interactor 1, dimerization protein)
- UTRN (utrophin)
- BRCA1 (BRCA1 DNA repair associated)
- PGAM4 (phosphoglycerate mutase family member 4)
- KDM5C (lysine demethylase 5C)
- FGFR1 (fibroblast growth factor receptor 1)
- RPL21 (ribosomal protein L21)
- DNAJC5 (DnaJ heat shock protein family (Hsp40) member C5)
- TBC1D5 (TBC1 domain family member 5)

Decreased expression (100):
- SOD2 (superoxide dismutase 2)
- COL6A3 (collagen type VI alpha 3 chain)
- VCL (vinculin)
- IGFBP3 (insulin like growth factor binding protein 3)
- VIM (vimentin)
- PGK1 (phosphoglycerate kinase 1)
- EDIL3 (EGF like and discoidin domains 3)
- BICC1 (BicC family RNA binding protein 1)
- UGCG (UDP-glucose ceramide glucosyltransferase)
- VCAN (versican)
- DCBLD2 (discoidin, CUB and LCCL domain containing 2)
- IER3 (immediate early response 3)
- IQCJ-SCHIP1 (IQCJ-SCHIP1 readthrough)
- FN1 (fibronectin 1)
- EXT1 (exostosin glycosyltransferase 1)
- ERO1A (endoplasmic reticulum oxidoreductase 1 alpha)
- GRIN2A (glutamate ionotropic receptor NMDA type subunit 2A)
- PDE10A (phosphodiesterase 10A)
- PTPN12 (protein tyrosine phosphatase non-receptor type 12)
- MARCKS (myristoylated alanine rich protein kinase C substrate)
- TRIO (trio Rho guanine nucleotide exchange factor)
- NDRG1 (N-myc downstream regulated 1)
- ELL2 (elongation factor for RNA polymerase II 2)
- LDHA (lactate dehydrogenase A)
- VEGFA (vascular endothelial growth factor A)
- TNS3 (tensin 3)
- IL1RAPL1 (interleukin 1 receptor accessory protein like 1)
- NABP1 (nucleic acid binding protein 1)
- GLIS3 (GLIS family zinc finger 3)
- ERBIN (erbb2 interacting protein)
- GPC6 (glypican 6)
- PPARD (peroxisome proliferator activated receptor delta)
- PLPP6 (phospholipid phosphatase 6)
- DIAPH2 (diaphanous related formin 2)
- ITGB1 (integrin subunit beta 1)
- PHLDB2 (pleckstrin homology like domain family B member 2)
- JMJD1C (jumonji domain containing 1C)
- SBF2 (SET binding factor 2)
- HIF1A (hypoxia inducible factor 1 subunit alpha)
- SLC38A2 (solute carrier family 38 member 2)
- ZSWIM6 (zinc finger SWIM-type containing 6)
- BTG1 (BTG anti-proliferation factor 1)
- MX1 (MX dynamin like GTPase 1)
- VMP1 (vacuole membrane protein 1)
- TANC2 (tetratricopeptide repeat, ankyrin repeat and coiled-coil containing 2)
- GNB1 (G protein subunit beta 1)
- MAGI2 (membrane associated guanylate kinase, WW and PDZ domain containing 2)
- HDAC9 (histone deacetylase 9)
- FRMD4A (FERM domain containing 4A)
- RAI14 (retinoic acid induced 14)
- ADM (adrenomedullin)
- IFI16 (interferon gamma inducible protein 16)
- LPP (LIM domain containing preferred translocation partner in lipoma)
- ZNF292 (zinc finger protein 292)
- SP100 (SP100 nuclear body protein)
- FNDC3B (fibronectin type III domain containing 3B)
- RPS24 (ribosomal protein S24)
- AHNAK (AHNAK nucleoprotein)
- SCD (stearoyl-CoA desaturase)
- IFIT3 (interferon induced protein with tetratricopeptide repeats 3)
- PALLD (palladin, cytoskeletal associated protein)
- PITPNC1 (phosphatidylinositol transfer protein cytoplasmic 1)
- ZMIZ1 (zinc finger MIZ-type containing 1)
- FOXO3 (forkhead box O3)
- PNRC1 (proline rich nuclear receptor coactivator 1)
- FLNB (filamin B)
- ATXN1 (ataxin 1)
- RIGI (RNA sensor RIG-I)
- TPM4 (tropomyosin 4)
- IGF2BP2 (insulin like growth factor 2 mRNA binding protein 2)
- DST (dystonin)
- RICTOR (RPTOR independent companion of MTOR complex 2)
- USP9X (ubiquitin specific peptidase 9 X-linked)
- ITGA3 (integrin subunit alpha 3)
- SETD5 (SET domain containing 5)
- MMP12 (matrix metallopeptidase 12)
- KMT2E (lysine methyltransferase 2E (inactive))
- UBE2E2 (ubiquitin conjugating enzyme E2 E2)
- RAB7A (RAB7A, member RAS oncogene family)
- NAV2 (neuron navigator 2)
- TFPI (tissue factor pathway inhibitor)
- RBMS3 (RNA binding motif single stranded interacting protein 3)
- NR3C1 (nuclear receptor subfamily 3 group C member 1)
- IFIT2 (interferon induced protein with tetratricopeptide repeats 2)
- MYOF (myoferlin)
- FAM20C (FAM20C golgi associated secretory pathway kinase)
- PLIN2 (perilipin 2)
- TXNIP (thioredoxin interacting protein)
- YWHAZ (tyrosine 3-monooxygenase/tryptophan 5-monooxygenase activation protein zeta)
- KDM3A (lysine demethylase 3A)
- AGTPBP1 (ATP/GTP binding carboxypeptidase 1)
- UBA6 (ubiquitin like modifier activating enzyme 6)
- TPT1 (tumor protein, translationally-controlled 1)
- NPEPPS (aminopeptidase puromycin sensitive)
- HSPA5 (heat shock protein family A (Hsp70) member 5)
- FBXL2 (F-box and leucine rich repeat protein 2)
- DLG1 (discs large MAGUK scaffold protein 1)
- AGAP1 (ArfGAP with GTPase domain, ankyrin repeat and PH domain 1)
- SMAD2 (SMAD family member 2)
- ZNF207 (zinc finger protein 207)
